Organism: Homo sapiens
Source: Enrichr library LINCS L1000 Chem Pert
Set type: genes differentially expressed after treatment with a drug or compound
Resource: https://clue.io/

Up-regulated or higher (14):
- ACTL7B (actin like 7B)
- AKAP13 (A-kinase anchoring protein 13)
- ATF4 (activating transcription factor 4)
- CDR1 (cerebellar degeneration related 1)
- CENPN (centromere protein N)
- CEP104 (centrosomal protein 104)
- CLPP (caseinolytic mitochondrial matrix peptidase proteolytic subunit)
- DRAM1 (DNA damage regulated autophagy modulator 1)
- ELF5 (E74 like ETS transcription factor 5)
- EPB41L2 (erythrocyte membrane protein band 4.1 like 2)
- HDC (histidine decarboxylase)
- HUS1 (HUS1 checkpoint clamp component)
- RAB11FIP2 (RAB11 family interacting protein 2)
- XPNPEP2 (X-prolyl aminopeptidase 2)

Down-regulated or lower (23):
ADAP1, ADCY9, ADSL, AGL, ALDH9A1, ANXA2P2, BNIP3, CDT1, CLEC1B, CROCCP3, EPHA3, GMDS, HMOX1, KCNMA1, LAX1, MPZL1, MTCL1, NR3C1, NTRK2, PCBD1, PTMA, TBPL1, WFDC8

Gene set: CPC014 SKB 24H-bl-095-10.0
